# Targeted Degradation Non-Catalytic Aurora GSE141911 2

Organism: Homo sapiens
Source: Enrichr library RNAseq Automatic GEO Signatures Human
Set type: genes differentially expressed between conditions of a GEO RNA-seq study

Up-regulated or higher (250):
PLXND1, NISCH, WBP1L, SDC2, SMIM14, SCAMP5, CXCR4, KPNA2, TRIM22, DTX4, TYRO3, SQSTM1, RERE, ENC1, PDLIM1, NDC80, RAP2B, RPL12, H4C14, IFIT2, SYNRG, CCM2, PLXNA3, MLC1, N4BP2L1,
NCKAP1L, AHNAK, FRY, CD164, NPL, SH3BP1, NCKAP5L, OGA, ASF1A, SGO2, SAMD9, SGPL1, CD36, NEK2, SNAP23, JMJD1C, ATP1A3, EXOC4, ITM2C, CHTF8, VWA5A, PDP1, CCNB1, GSN, MTRNR2L6,
SIDT2, METTL9, SACK1D, SDCBP, DUSP6, SNX20, LAMP2, PHLDB1, PCCB, GON4L, COPA, XAF1, BRD8, YPEL5, CES1, CSF1R, GTF2B, GLRX, DYRK1B, PDK2, CALM2, SAT1, ZFTA, DNAJB14, IGF2R,
CDC25B, CDC20, TACC3, EEF2, S100A11, ERP44, CDKN1A, BTBD2, FES, MYO18A, ATG13, NFE2, ZNF217, WASF1, FAM53C, CD86, LPXN, BTG2, HMMR, RACGAP1, G2E3, DOCK2, NXF1, ITGA7, FNBP1,
EIF3H, WDR26, FAM120AOS, MXD4, S100A10, FYB1, NAPRT, DNAJC25-GNG10, SSH3, FSCN1, FBRS, TMT1A, SGSM2, PLK1, MR1, POLR2A, MED12, DHTKD1, UNC5B, RUMY4, RNF149, CAT, PBXIP1, HLA-DMA, RESF1,
TRPM4, HMOX1, SEZ6L2, MVP, SPNS3, MCCC1, CCS, KIF2C, F3, SRPK2, PTGER4, ATRN, BIK, NCAPD2, R3HDM4, ASMTL, TMEM150A, CD68, BUB1, CREBBP, NEU1, ANPEP, ABCB10, PINK1, TOP2A,
MEGF6, IFI16, CDCA7, MYH9, CD59, CST3, ELF4, KIF18A, CAPN1, ETS2, OS9, MKRN1, CHD4, TIMP2, CCNA1, SUFU, EMILIN2, AURKA, SPTAN1, SEC14L1, HDAC5, GLUL, PSAP, RAB11FIP1, HP1BP3,
CLSTN3, SOX4, ANXA2, PLEC, LGALS1, COL6A1, ADA2, MTRNR2L8, BMF, ARHGAP25, KDM5B, SND1, PLAC8, PNRC1, PABPC1, FTH1, IGLL1, TRANK1, SSBP3, NOD2, ELMO1, DNAJB2, RAB8B, ACSF2, AP000769.1,
CDAN1, NCALD, ARID4A, LMNA, ABTB2, SEPTIN6, NT5DC2, DENND1B, ARL6IP1, MCM5, DEPDC1, TTYH2, CLSTN1, JAML, ZBED6, GABARAPL1, CASP8, TENT5C, IDS, PRR13, ARL4C, BASP1, TXNIP, DPF2, CCNB2,
PREX1, ATG2A, GLG1, BAIAP2, ZNF385A, PTPRC, G6PD, FKBP5, UBE2C, CALR, ERCC6, ZMYM3, CERCAM, CEP70, VIM, STK40, ADGRE2, NMNAT1, FLNA, TRIOBP, B2M, NCSTN, RNF130, H2BC5, CKAP5

Down-regulated or lower (250):
CACNA2D4, CHST10, ZMYND11, APBB1, OCSTAMP, SLC16A3, LYST, MRAS, WDR12, NKIRAS2, MTHFD1L, AGTRAP, INAVA, DDIT4, HNRNPDL, C9orf40, GATD1, CS, VEGFA, UQCC3, THEM6, CHTF18, SOX12, KAZALD1, CDKN2D,
GPC1, PRTN3, IMP4, MRM1, AIMP2, LRP8, PKMYT1, REXO4, PSAT1, CHORDC1, HSPA9, ADCY3, SSBP4, TEAD3, ARFRP1, STAG1, TCP1, OAF, TUBA4A, TREM2, MNDA, SLC33A2, MYO7A, TUSC1, SFSWAP,
RPIA, CCZ1B, GMNN, PDSS1, MANF, TXNL4A, SLC39A3, AZI2, SLC43A3, TMEM106C, LPO, BAZ2B, RP11-578F21.10, POLR3H, DOT1L, H1-2, ARHGAP45, RAD23A, OGDH, HNRNPA3, PCNA, ATF4, CHI3L1, ASNS, GRK6,
ARHGDIA, FMC1-LUC7L2, SEMA6B, CD180, SLC7A5, RRM1, DNAJC9, LTB4R, HNRNPF, FAM78A, PHGDH, CENPV, PYCR3, PIDD1, TMPO, SENP6, MARS1, TRGC1, SRXN1, TMEM250, DIS3L, LONRF1, HNRNPAB, TYMS, MAT2A,
CCNE2, RSAD1, TIMM13, XBP1, FOSL1, RBM17, HNRNPD, FCGR1A, JUND, CDCA4, TRIB3, MYB, SLC1A5, PTPN6, MBD3, MED11, DSCC1, RAB3D, COASY, UBL4A, DUS3L, TCF19, TFDP1, CDC42EP3, CITED4,
KIF21B, SLC36A4, SLC37A4, NIP7, ITGB2, TTLL12, MYC, ASB1, HAGHL, SLC2A5, RAB43, GNL2, MRPL20, FEN1, DMWD, GINS1, LGALS12, APEX1, AGT, ITGAL, CYCS, FAM107B, STRA13, LAT2, CHCHD10,
SLC31A1, DNAJB1, HIVEP3, SF3B5, CCL5, ANP32B, SLC25A38, H1-10, INHBA, GRPEL2, LPCAT1, PCBP1, IL6R, HSPA5, PGP, ZNF276, EIF1B, DDX46, SSRP1, JMJD6, YARS1, LGR4, LRR1, RGS16, PTP4A1,
AKAP8, SH3BP2, RFLNB, ARHGEF1, SCAND1, B3GALT6, MYBPH, PIM1, MID1IP1, MCEMP1, UPF3A, ALDH1B1, TOMM40, PPARD, STAR, SPHK1, ZWINT, SLC3A2, UBE2G2, CIDEB, DPM3, INSIG1, RRM2, MYO10, EMG1,
SLC19A1, PUS1, DDX17, IRF2BP2, PAGR1, GPR132, RANBP1, MSTO2P, CCND3, AMD1, FAM86C2P, SATB1, CHAC1, ADAP1, PSMC3IP, ACSL1, FADS1, XPOT, MAK16, FGR, PPP5C, LONP1, PDP2, CCPG1, HERPUD1,
NRF1, C19orf48P, LYRM1, JAGN1, ZNF121, PDGFA, EBNA1BP2, NOM1, CUTC, AARS1, MRPL34, MTHFD1, GNB4, TRPM2, POGLUT3, BCAT1, CEBPG, SPC25, SLC7A1, CEBPB, CTH, IER2, ICMT, AKAP1, VASH1

Study: GSE141911
